# BRD-A50737080_-666_HEPG2_6.0_h_10.0_um

Organism: Homo sapiens
Source: Harmonizome dataset LINCS L1000 CMAP Signatures of Differentially Expressed Genes for Small Molecules
Set type: small molecule perturbation
Association: gene-small molecule associations by differential expression of gene following small molecule perturbation
Measurement: gene expression by L1000 assay

Increased expression (112):
- 1060P11.3
- AGL (amylo-alpha-1,6-glucosidase and 4-alpha-glucanotransferase)
- AKAP8 (A-kinase anchoring protein 8)
- AREG (amphiregulin)
- ARHGEF2 (Rho/Rac guanine nucleotide exchange factor 2)
- ASNS (asparagine synthetase (glutamine-hydrolyzing))
- ATF3 (activating transcription factor 3)
- ATF4 (activating transcription factor 4)
- BCL3 (BCL3 transcription coactivator)
- BGN (biglycan)
- BHLHE40 (basic helix-loop-helix family member e40)
- BIRC2 (baculoviral IAP repeat containing 2)
- CBLB (Cbl proto-oncogene B)
- CCL20 (C-C motif chemokine ligand 20)
- CCN1 (cellular communication network factor 1)
- CCN2 (cellular communication network factor 2)
- CD55 (CD55 molecule (Cromer blood group))
- CD9 (CD9 molecule)
- CDK17 (cyclin dependent kinase 17)
- CEBPG (CCAAT enhancer binding protein gamma)
- CHI3L1 (chitinase 3 like 1)
- CHIC2 (cysteine rich hydrophobic domain 2)
- CHMP1B (charged multivesicular body protein 1B)
- CXCL8 (C-X-C motif chemokine ligand 8)
- DDIT3 (DNA damage inducible transcript 3)
- DDIT4 (DNA damage inducible transcript 4)
- DNAJB2 (DnaJ heat shock protein family (Hsp40) member B2)
- DTNA (dystrobrevin alpha)
- DUSP1 (dual specificity phosphatase 1)
- EGR1 (early growth response 1)
- EGR3 (early growth response 3)
- EIF5A (eukaryotic translation initiation factor 5A)
- EMP1 (epithelial membrane protein 1)
- EPS8 (EGFR pathway substrate 8, signaling adaptor)
- EREG (epiregulin)
- FABP5 (fatty acid binding protein 5)
- FOLR1 (folate receptor alpha)
- FOSB (FosB proto-oncogene, AP-1 transcription factor subunit)
- FOSL1 (FOS like 1, AP-1 transcription factor subunit)
- FOSL2 (FOS like 2, AP-1 transcription factor subunit)
- FOXJ3 (forkhead box J3)
- FOXN3 (forkhead box N3)
- GABRP (gamma-aminobutyric acid type A receptor subunit pi)
- GADD45B (growth arrest and DNA damage inducible beta)
- GARS1 (glycyl-tRNA synthetase 1)
- H1-0 (H1.0 linker histone)
- HBP1 (HMG-box transcription factor 1)
- HERPUD1 (homocysteine inducible ER protein with ubiquitin like domain 1)
- HES1 (hes family bHLH transcription factor 1)
- HMOX1 (heme oxygenase 1)
- IER3 (immediate early response 3)
- IFRD1 (interferon related developmental regulator 1)
- INHBA (inhibin subunit beta A)
- INHBE (inhibin subunit beta E)
- JMJD1C (jumonji domain containing 1C)
- JUNB (JunB proto-oncogene, AP-1 transcription factor subunit)
- JUND (JunD proto-oncogene, AP-1 transcription factor subunit)
- KLF10 (KLF transcription factor 10)
- KLF4 (KLF transcription factor 4)
- KLF6 (KLF transcription factor 6)
- KRT14 (keratin 14)
- KRT7 (keratin 7)
- LGALS3 (galectin 3)
- LMO4 (LIM domain only 4)
- MAFF (MAF bZIP transcription factor F)
- MAP1B (microtubule associated protein 1B)
- MAP1LC3B (microtubule associated protein 1 light chain 3 beta)
- MCL1 (MCL1 apoptosis regulator, BCL2 family member)
- MGLL (monoglyceride lipase)
- MMP7 (matrix metallopeptidase 7)
- MT1F (metallothionein 1F)
- MT1M (metallothionein 1M)
- MTHFD2 (methylenetetrahydrofolate dehydrogenase (NADP+ dependent) 2, methenyltetrahydrofolate cyclohydrolase)
- MYC (MYC proto-oncogene, bHLH transcription factor)
- MYO10 (myosin X)
- NAMPT (nicotinamide phosphoribosyltransferase)
- NFE2L2 (NFE2 like bZIP transcription factor 2)
- NFIL3 (nuclear factor, interleukin 3 regulated)
- NR4A1 (nuclear receptor subfamily 4 group A member 1)
- NR4A2 (nuclear receptor subfamily 4 group A member 2)
- NR4A3 (nuclear receptor subfamily 4 group A member 3)
- PEG3 (paternally expressed 3)
- PLAAT3 (phospholipase A and acyltransferase 3)
- PLBD1 (phospholipase B domain containing 1)
- PTX3 (pentraxin 3)
- QKI (QKI, KH domain containing RNA binding)
- RB1CC1 (RB1 inducible coiled-coil 1)
- RELB (RELB proto-oncogene, NF-kB subunit)
- RGCC (regulator of cell cycle)
- RND3 (Rho family GTPase 3)
- RUBCNL (rubicon like autophagy enhancer)
- S100P (S100 calcium binding protein P)
- SARS1 (seryl-tRNA synthetase 1)
- SCGB1D2 (secretoglobin family 1D member 2)
- SCGB2A2 (secretoglobin family 2A member 2)
- SERPINE1 (serpin family E member 1)
- SFN (stratifin)
- SIK1 (salt inducible kinase 1)
- SLC2A3 (solute carrier family 2 member 3)
- SLC35A3 (solute carrier family 35 member A3)
- SLC38A2 (solute carrier family 38 member 2)
- SLC7A11 (solute carrier family 7 member 11)
- SMAD3 (SMAD family member 3)
- SOX4 (SRY-box transcription factor 4)
- SQSTM1 (sequestosome 1)
- STC2 (stanniocalcin 2)
- TGFBI (transforming growth factor beta induced)
- THBS1 (thrombospondin 1)
- TXNRD1 (thioredoxin reductase 1)
- XBP1 (X-box binding protein 1)
- YARS1 (tyrosyl-tRNA synthetase 1)
- ZFP36 (ZFP36 zinc finger CCCH-type)

Decreased expression (60):
GOLGA8B, SMCO4, CCNE2, TARDBP, MMP9, BLCAP, TRAPPC3, GJA1, MMP12, NUSAP1, HBB, ADH1B, CANT1, ACTG2, GALNT3, NKG7, TUSC3, CCNF, CPA3, PDZK1, MAGEA3, SLC16A7, ANXA2, GALNT11, TUBB,
CDC25A, LOC100272216, SNX1, PRP4K, KCNJ16, SLC1A1, ESPL1, ALOX5, PXMP2, CFB, USP34, S100A9, LIG1, EXOSC4, REG1A, IGFBP2, RRM2, GNA15, CILP, SLC39A6, C1QTNF3, CLU, ITGB1BP1, MCAM, METTL3,
S100A8, EPB41L3, ACAA1, C6orf62, TNFSF10, TMEM14B, UBE3C, FHL1, SKP2, HSP90B1
